Organism: Homo sapiens
Source: Harmonizome dataset LINCS L1000 CMAP CRISPR Knockout Consensus Signatures
Set type: gene perturbation
Association: gene-gene associations by differential expression of gene A following perturbation of gene B
Measurement: gene expression by L1000 assay

Increased expression (250):
USP7, EIF1AY, RPS4Y1, SIRT3, CCNB2, AKR7A2, TATDN2, TEAD4, ABCC4, KDM5D, DCXR, KLHL21, NUCKS1, PRDX2, BIRC5, PRKCA, BIN1, PSPH, LTBP2, MAMLD1, NELL2, NEFH, EPHB2, SLC37A4, PTK2,
ADCY3, TXNDC9, TRIM28, GRWD1, SACS, LBR, PTP4A2, EEF1A2, DLGAP5, OLFM1, CCNF, NES, PRUNE2, BRCA1, NTS, TECR, SCG5, HMBS, VCAM1, ERI2, SORBS3, GNPTAB, SUV39H1, FTO, SYNGR3,
SLC6A8, LARS1, SPC25, ELOVL6, FGFR3, ENO2, CDC20, SCARA3, ODC1, TRAF5, SUB1, POGLUT2, FABP1, RNASEH2A, UGT2B17, HELLS, L1TD1, NME4, GINS2, ZNF587, MCM5, CLU, SEMA4C, SMTN, HP,
CDC45, PUF60, STEAP3, GPM6B, AGPAT5, HADHA, MATN2, TK1, NACC2, MCUR1, FBXO11, PFKL, FECH, CAD, PNKP, ARID4A, ESR1, SPCS3, NANS, GOLPH3L, ALDH4A1, SIDT2, IMPDH2, RPA3, ANGEL2,
DBF4, LAGE3, SMARCD2, G3BP1, DIXDC1, POLD1, HBD, TRMT5, TMEM158, NSL1, CDC42EP3, NTRK2, TNFSF13B, SPAG5, CPB1, PRIM1, LANCL1, TENT5C, RPA1, LSM2, NPY1R, TSPYL5, NANOG, USP1, CSTF2T,
SMARCA4, ELN, FKBP14, RSAD1, TPM2, TMEM38B, PLK1, SUCO, GRSF1, ACE2, LPGAT1, CBX5, SHCBP1, SLC2A4RG, HIP1, KIF18B, RXRA, RCAN1, HMG20B, KIF15, MYBL1, IL7R, ZNF329, DLEU1, CBR4,
ACTA1, DCAF11, PREB, SLC3A1, GLB1, XPNPEP1, PIP4K2A, KIF11, ANXA6, GZMK, NCAPD3, CDT1, TPSAB1, TMA16, CBR3, HMMR, IFNAR2, KIF1B, QKI, RLIG1, EHHADH, PFAS, CIT, PDZK1IP1, AUNIP,
GTSE1, UBE2C, PAK1IP1, RPL13A, UBE2M, RBM38, KIF20A, MCM6, ATP8B1, CDH2, PKP4, APPL1, ZNF124, QPRT, TARP, PSRC1, RRM2, SRM, AURKA, NBL1, OIP5, HMGN5, FOXM1, AGT, PROM1,
NCAPG, MAD2L1, GZMB, CDCA3, AKAP7, SLCO4C1, UBE4B, KIF22, KAT2B, MLEC, TNNT1, DEGS1, HMGN4, B3GNT1, FAM86B1, PRR5, ARHGEF10, BLM, CLC, BCAS3, URB1, RAD51, FANCL, CD8A, ID1,
PBX1, MDC1, SLC25A15, KIF4A, GZMA, NUP85, PSMC3IP, DNMT3B, ID4, ERBB2, ADGRA3, SMC5, FAM30A, IDH2, CST7, FLNC, LIPT1, FAM171A1, RBL1, KAT7, PARPBP, CDCA4, CDKN1B, VKORC1, SLC27A2

Decreased expression (250):
GNAS IFI27 KRT19 PERP TACSTD2 EMP1 IFI44L FABP4 SERPINB5 XIC CXCL8 CD55 IFI6 KLF6 NEAT1 DSP IFIT1 KRT7 RGCC ANXA1 GULP1 TXN PEG10 DKK1 S100A8
S100A2 PMAIP1 CXADR SLPI ITGA6 SLC38A2 COL15A1 MX1 MAOA CSTA CASP2 IL1RN ATF3 PRNP SGK1 ASPH HEBP2 UBE2L6 NT5E EGFL6 TNFSF10 ISG15 POSTN SERPINA5 KRT23
F2RL1 CTNND1 MTUS1 CLEC2B RND3 MYO1B H1-2 CDKN1A FDX1 PLAAT3 AKR1C2 DEFB1 CASP7 AKR1C3 PSCA IFIT3 ACTA2 KLF4 LAMP3 EIF2S3 KRT17 FNDC3B INHBB SCD5 PPARG
SAT1 IFI44 HSPA1A TAP1 HLA-B HSP90AA1 CCNA2 CCNG2 CEACAM6 CEACAM1 MVP FN1 OAS2 FHL2 MCM2 CHMP5 HMOX1 SAMD9 RBMS1 KLK10 TENT5A LIMCH1 THBS2 CXCL10 JAG1
PLAAT4 SCPEP1 IL1R1 CYP4B1 S100P FXYD3 CLDN7 ADAM10 EDN3 ADM GCNT3 ZNF281 AREG KRT5 GLRX TM4SF1 WLS MBD2 SLC31A2 RIN2 TRAM1 MFAP5 DUSP5 TSPAN1 MARCHF5
SGCE MXRA5 WSB1 FGF9 GPNMB EZR IFI16 TSPAN8 ALDH1A1 CALD1 RGS16 NFKBIA PDP1 TRIM22 H2AC6 TMEM230 HACD3 LUM SCARB2 S100A10 ANXA3 MX2 IFNGR1 KRT13 CLCA4
OAS3 TMPRSS4 NFATC3 MRPL18 SINHCAF STAT1 FLRT3 ARHGAP29 MYOF LRRFIP1 DNAJA1 MECOM MIR22HG ABLIM1 ARL6IP5 SPTBN1 H2BC5 TIMM22 LAMB3 EPCAM ADAMTS5 HK2 STX3 SPRR3 ASPN
ISG20 SPINK1 ESRP1 INSR PRSS23 GADD45A TMEM70 SCNN1A TFPI IRF1 ADH1B RAB25 DUSP10 GPRC5A ATP6V1C1 CES1 IL6ST MAP1LC3B TGFBR2 PLK2 RSAD2 KRT8 SERPING1 ASAP1 AGPS
CCN2 NEDD9 TFRC LAMA2 PPA1 DHRS9 YBX3 ZDHHC11 DCN LGALS4 LAMTOR3 C21orf91 CD58 CMAHP CNTN1 SNAI2 IFIT2 TRIM16 PALLD SP110 SCAMP1 TIPARP INA EPB41L4B EIF5
PEG3 TRIM29 ALDH3A2 FBXW7 ATP6V1A MPZL2 MARCO BAZ1A KRT6A NCK1 KLK11 MALL TPM4 ELOC TGIF1 ZDHHC6 KLF5 MAGEA3 GDF15 CST6 MRPS28 SCGB1D2 CLTB ANXA2P2 SLC2A10

Gene set: USP9X
ubiquitin specific peptidase 9, X-linked. This gene is a member of the peptidase C19 family and encodes a protein that is similar to ubiquitin-specific proteases. Though this gene is located on the X chromosome, it escapes X-inactivation. Mutations in this gene have been associated with Turner syndrome. Alternate transcriptional splice variants, encoding different isoforms, have been characterized. [provided by RefSeq, Jul 2008] (NCBI Entrez Gene Database, 8239)
Link: https://ncbi.nlm.nih.gov/gene/8239
